Cell-essential genes and growth restrictive genes in A-549 (part 2 of 2)
Homo sapiens, BioGRID ORCS

KO of genes with a negative score results in depletion, while a positive score indicated enrichment

Cells: A-549 (Non-Small Cell Lung Adenocarcinoma Cell Line)
Setup: Timecourse, 9 Days
Phenotype: response to chemicals
Library: GECKO v2 (CRISPRn, knockout, Cas9)
Format: Pool, positive and negative selection
Genes scored: 7930
Analysis: MAGeCK-MLE
Hit criterion: Score.2 (FDR) < 0.05
Study: Gobbi G (2019), PMID 31406246

Hits, continued:
MSH3, FOXN2, AGL, PPP1R42, EIF2AK1, DYDC2, ADH1A, DLST, RNF19B, OPTN, FRMD6, PRSS48, ABTB2, GDF10, YBX2, DISP3, BHMT, SSR2, ADIG, KCTD14, GSTT2, SEPTIN3, CDS1, SPANXN1, MIR4634,
TLN2, MIR3606, TACC2, MIR4682, TM9SF2, GTF2IRD1, MIR498, GHRL, COL6A6, GBP2, CTSK, RRAGB, MIR431, AHSA1, HS3ST1, BPNT2, CSDC2, MIR6842, MIR4326, CD47, POC1A, IDH3G, CEP170, FMNL1, SPATA2,
BMF, CTBP1, HPN, IMPG2, CAPRIN1, DNAH3, CX3CL1, ALDH9A1, SYNGR4, RNF7, DPP6, MIR6816, ANTXR2, PDZK1IP1, AK8, HTR3E, DPYSL3, GALNT16, ZBTB26, SUCNR1, ENOPH1, SPINK7, CD99_X, FOXO3, PRAMEF18,
NPR3, TDRP, CAPN12, TIMM17A, OR5T1, MIR450B, PPIAL4G, FAM171B, SPATA9, DMGDH, OR11H6, MGAT3, TMPPE, TRIM49D1, ARL8B, LCE3E, NTM, GRM6, MIR3976, NAALADL1, ADH4, COL24A1, LYSMD3, GDNF, MIR3977,
KIF3B, IKZF5, PLG, PWP1, AASS, TIMM10B, SLC47A1, NBPF15, SNX7, SLC40A1, PEDS1, WFDC11, CEP68, LINC02872, LHX9, PRG4, RAB2A, GTSF1, NRG4, INAFM1, ITFG1, HSF5, APOF, CACNG1, MAN1B1,
OR51I1, SEMA5A, MMP20, POU2AF3, ZNF790, MIR4483, F7, TMIGD2, KLRC1, UBE2L6, CARD16, NUTM2G, BAHCC1, MIR6753, TMEM14A, ZNF639, ADRA2C, RNF214, SOWAHB, AMY1A, FGF11, RSF1, MIR4502, MKLN1, CD109,
CLDND1, GPM6A, MIR380, MIR548C, SLC5A5, PCLAF, MIR106B, FILIP1, ZUP1, TNFSF8, TMEM45B, POLH, MIR1587, FMN1, KIF12, ST8SIA5, LMOD3, MAP7, SENP7, HMGB2, KRTAP19-5, COL9A2, RTN4R, MIR567, CYP27A1,
H2BC3, CXCL3, CDKN2AIP, MBOAT4, ZNF672, TSLIG3A, HAAO, SCAMP3, TLX1, P2RX7, PTPRJ, AQP4, SSX1, FTSJ1, BTBD18, ABO, B2M, SGCZ, MANSC4, OR14J1, MIR137, ZNF569, HSP90AB1, MAP6D1, INPP4B,
BTK, NSUN5, ZMYND15, CCDC25, TICAM2, ENTPD3, SH3D19, MIR1911, C1RL, CD151, NAP1L4, VPS36, HIVEP3, KRT36, MIR7157, RAN, MIR196A1, PWWP2B, RIMBP3, IFT22, CUX2, TNIK, KCNK17, TTC32, NUP58,
GBP6, SP4, GPD2, MIR519C, PMEPA1, NDST2, CAMK2N1, RPA4, TMEM94, C22orf15, KIF25, TEN1, POU2AF2, GPR15LG, GABARAPL1, RAMP2, BCL2L12, MIR6789, GKN1, BCAS3, KCNH2, KIFC2, SPAG9, ARMCX4, ZNF423,
DHRS4L1, PUS7L, BBLN, MTBP, PPARA, PABIR2, RAI1, MIR4777, FGF21, CDKAL1, PDE1C, HYI, MIR4764, KPNA1, SLC39A13, PYGM, CEP15, JAG1, COL3A1, UGDH, H4C6, MED25, MIR618, OLFML3, ABL1,
GABRR1, KCNJ15, ZNF669, PDHB, NBN, ACRBP, C15orf32, SMAP2, ZNF430, DUSP29, ZNF224, GSTO2, LNPK, TMTC3, PDGFD, TFAP2B, H2AC25, GSTA5, MIR6856, HLA-DRB5, TAP2, TUSC2, KLHL42, RTP2, MED13L,
TRIM36, PIGV, LETM2, BPIFA2, OR52I2, MAP2K1, LY6G6C, VKORC1, FA2H, FHIP1A, TP63, ZNF682, XRRA1, MIR548AL, YWHAB, LRRC42, SOCS5, FUZ, WDR45B, ACER1, SEC24B, REST, TMEM236, JADE3, STXBP3,
ANKRD33B, SIGLEC8, QDPR, BMP8B, TGM6, WFDC10A, DACT2, MIR4427, MIR3170, MR1, SHISAL1, RND1, TCFL5, LAG3, PRKAG1, FEZ2, MEF2A, TMEM89, EBF2, TOMM6, TAF4, HENMT1, MYADM, MIR4684, LMAN2L,
RPRM, SLC9C2, CCDC116, GTPBP2, KIF27, STK17A, VPS28, OR2T5, CLCNKA, MIR6837, KRT76, NOD2, KLF4, GPR174, NIPSNAP2, DHRS7B, KRTAP5-6, BMAL2, SEC22A, KCTD2, CYB5R5, LRRC19, PTGR2, MIR4484, MIR1976,
C11orf24, MICALL2, STARD3NL, CAV2, NKD2, RBP1, SLC13A5, ASIC3, ZNF660, LINC03122, MMP24, PF4V1, RAB34, ZSCAN9, TNFSF10, MIR1269B, PCDH11X, ANO10, ZDHHC21, GLG1, CCDC102A, NTAQ1, HAPSTR2, LRCOL1, TCF24,
CLRN1, MYCT1, GYS2, KIAA1614, RAB12, ZNF655, MIR6857, KLHL38, KCNK9, MAST3, TESK2, MIR4759, LEPR, USP9X, OTULIN, POU5F2, ABCA12, TBCEL, FBXO25, BARX1, AP1M1, MIR548X2, STAG1, CD320, ZNF462,
WDCP, OR10G9, LCE3B, MIR2909, OR1F1, CYP4X1, ADRB1, HRCT1, MIR1302-6, CNTN1, LY6D, SMIM19, MIR651, CPT1A, SDC4, PRSS1, SULF2, CEP83, GTF2H2C_2, HOXD9, TIFA, RHCE, AGO4, EDN2, ISM1,
CHD9, EHD1, FAIM, VWA3A, NOVA1, HLX, MIR6764, CYP4F8, PRKG2, NPPB, PEX5L, BACH1, CSTA, PPP1R14D, OR2M4, TUSC3, SPRYD3, ARRDC2, SPIDR, ALPP, TMEM42, FAM47C, PURA, CPTP, OR51A7,
PRSS55, SYTL3, CLCN1, CYP39A1, IKZF3, GLYR1, IRF8, CTNNBIP1, MIR6715A, ITGB8, ABRACL, SHISA6, TRPC5, VSX1, NHERF4, MIR5190, WDR13, DNAAF19, AGMO, MIR203A, AMBRA1, GRID2, SLC45A3, LMX1A, ATP6V1B2,
OPA1, AP5B1, ANGPT4, HTRA4, KLHL22, BMP4, BCR, NKRF, PPIC, OR11L1, ALDH1A1, TMEM231, VIP, GARIN5A, SECTM1, PPFIA4, ABHD14A, ZNF12, ANKRD18B, CNKSR1, EPHX1, MIR96, RWDD3, PRAMEF20, TIA1,
ASGR2, KIF26A, DNAH8, TTLL2, LRP11, ANKRD1, MIR599, IL18R1, MIR1227, NFRKB, EPS15, MIR595, SMAD9, TET1, SCTR, SEPTIN10, OR56A5, RASGRP1, LPIN2, EGFL7, TNFAIP1, GRXCR2, UBL4A, POLR2D, MIR4431,
CCDC89, ZNF521, PEAK1, LRRC27, MIR3179-1, OLFM1, MC2R, MMP21, RFXANK, CEBPA, ADRA1B, TAAR1, ARL5B, OR51A2, CYP2C8, CKMT2, KIF5A, APBA3, MTRNR2L4, OAZ2, PLEKHB2, MIR5009, MIR6798, MIR644A, KRTAP11-1,
LACC1, DCC, MIR4710, SPMAP1, PLS3, PARK7, HSPA1A, MIR4288, C11orf48, PAQR9, FAM180B, PAK1, ADAM18, SLC18A2, LOC100533997, CYC1, INF2, ZSCAN23, D2HGDH, PKHD1L1, TSLIG3C, MIR4458, PDZRN4, MIR375, TARDBP,
ICOS, MIR4482, KRTAP5-3, MS4A5, TPD52L1, VPS37A, HERC5, CHRNB2, MFF, CD3G, CXCL12, ADAMTS14, ZNF106, SP7, LIMD1, RAVER2, PRPF40B, SEMA4B, ELOVL3, IGFBP6, EDN1, GSTA2, SUV39H1, CCL20, P2RY8_X,
PSKH2, MYLIP, RNF169, TMEM44, USP38, NEK10, PCSK9, ASB15, ATP5MC1, CDK14, APOM, ZBTB48, MIR3166, EPPK1, ZC2HC1B, RGS18, DYNLT2B, MIR4440, NKIRAS1, MTCP1, TIGD6, IL12B, STING1, SLC18A1, SYDE2,
NT5C2, SRF, PTGER2, TLL2, TMEM50B, UNC5CL, CNNM2, ZNF182, ODAD4, SETD2, TCN1, CLSTN1, ABRAXAS1, IRX2, SNAP91, UNC5D, C1orf159, POU2F3, PTBP1, MIR1266, RTL6, MOSMO, NADK2, IFNW1, ANKRD12,
LIMK2, AKR1C2, VAT1L, SPICE1, RERE, RBPJ, MIR6758, FXR2, CIMIP4, LRRC46, ZNF556, JAK1, HSPG2, HERC3, ABCG1, EVA1B, EXOC3L2, PKDREJ, IL4, ANKRD22, ZMYM3, VILL, CENPA, TNIP2, ZDHHC17,
EFR3A, BEST1, FGF12, PHEX, H1-6, FRMD4B, MIR5586, OR2B2, HMGN4, RAB8B, MIR3919, STMN1, SRPX, MIR4650-2, KIR3DL1, MIR320C1, DIPK1A, INPP5E, PPP1R3G, OR52N2, USP39, DND1, FABP3, RALGAPA2, SOFU1,
CSF2, NKX2-5, FAF1, ACKR5, WIF1, UQCC3, PIK3IP1, RETNLB, NXT1, MRPL19, STK38, PDK3, RAD51, SIGLEC9, RAD51C, BCHE, HSD3B2, PRR21, CD8B, MGME1, MIR4321, PLEKHA1, TULP3, ABCC1, MIR3195,
AGR2, MAGEB1, NHP2, GOLGA5, NME6, TBC1D14, ZNF7, ACKR2, MMP28, FANCM, BTBD9, ELOF1, MOB1B, DYNLRB1, MIR3176, MIR4802, FFAR2, PMP2, SLC44A4, CTXN1, TDO2, JAKMIP3, EP300, TMEM154, LRTOMT,
CDC14A, DHCR7, FAM241A, AP4B1, MIR7159, POTEE, SCGB2A2, LUZP4, TBX18, TSLP, BEX4, SAGE1, RASSF4, GCLC, LAMA4, SPOCK1, TCHH, MIR6875, KHNYN, MIR1233-1, SPRR3, DRC12, RAB35, ACTA2, MIR371A,
ITGAE, ANO7, ETV4, UTY, MTRNR2L8, BTBD8, NAT8B, AZIN2, AP3B1, UBE2F, TRIM28, EMP3, TXNDC2, MUC12, ACTBL2, LRRN3, MIR597, TRIM33, MIR4774, XPNPEP2, MIR2116, ARPIN-AP3S2, EIF3L, MIR4465, SHBG,
MAPK8IP1, COL2A1, GPBAR1, GCGR, SNX12, SNTB1, RAP1A, PLAC8L1, MAST4, TMEM175, ATF7IP2, TOB2, SUPT16H, SH2D7, HOMER1, TEX261, TFAP2E, RD3L, CPXCR1, HLA-DMA, COL4A6, MRGPRX4, SLC9A1, MIR330, ZCCHC18,
MIR5702, OR52B2, VN1R2, H4C2, MIR582, MIR3692, MIR1200, IDNK, TMEM214, UMOD, CAPZA3, BEX2, C4BPA, TRIM6, HOOK3, KRTAP9-8, FANK1, CFAP44, H3-5, KLF11, UMPS, ADGRG4, GLYATL1, HYKK, C18orf32,
EIF5A2, CC2D2A, EPGN, ZNF638, SCN4A, H3C13, TPP2, LMO7DN, PCDHB7, MIR3115, MIR5697, RPRD1B, GUF1, SPDYE2, DAOA, MIR548S, H2BC7, ALAS1, GGT1, PDGFRB, SLC16A10, HYAL4, HSFX1, DNAAF2, RUSF1,
TAS2R13, MIR5739, MIR18A, DGKK, ST13, UCP1, MTPN, YY1AP1, YPEL4, SMARCAD1, BMPR2, GCOM1, TTLL5, JMY, HAX1, RND3, IL10, SHB, TMEM52B, TAF13, NCK2, ADAM29, STRA8, ZNF787, MCAM,
TNFRSF9, GRID2IP, MIR3155A, TRA2A, MIR664A, TMEFF1, UBXN8, OCA2, MIR1197, LTBR, GRID1, PSAPL1, CCDC24, ORAI2, MIR647, ENDOG, TXLNB, ADK, MIR3130-1, MIR450A2, CNOT6L, TMEM269, MIR4661, GPR68, CEACAM1,
SLC9B2, STX12, CDH18, MCF2L, ZC2HC1A, MIR6069, OXT, RAB11FIP2, SRSF6, ZNF691, TAAR6, CSF1R, HMGN2, MIR4433A, ARL13A, SDSL, MIR4463, SDS, LZIC, MIR6726, LAMA3, WWP1, TGFB2, LRIT1, HELQ,
SPTBN1, MIR1292, ZNF260, SCN3B, ARL1, MYH10, ADCY10, RGS20, FIBCD1, WDR62, UQCRH, ZNF544, CYB561D1, UCMA, XPO6, HIGD1B, TM9SF1, NUP54, SRSF8, TM4SF20, LIF, WBP2, PEX1, GALR2, ZNF322,
GCNT4, SHISAL2A, ECPAS, SLC6A9, TMPRSS12, RB1, VAV3, PVALB, FGD6, PPP1R15B, MOB3C, PIWIL1, RAP2C, SOCS4, FSIP1, CSNK2A3, ZFP62, MXRA5, DOCK3, GPR12, CHIC2, ARNT2, NCOA7, RAD54B, CSAG1,
SPANXB1, TET3, MIR378D1, GPR33, OAZ1, KPNA2, PKD1L1-AS1, AURKA, VPS35, MSX1, MIR1915, PYCR2, TJP2, OAZ3, MACROH2A2, LRRCC1, KCNJ6, BICD2, GADD45A, ST6GAL2, FAM20A, AIMP1, LRRC3B, TMEM106C, DBH,
STUB1, TGIF2LY, ESR2, CTNND1, EGFR, F5, BIRC7, DRAM1, PTP4A1, ARPIN, ITCH, MSANTD3-TMEFF1, OR2J3, SCEL, GRTP1, TTR, TMCO2, KLF13, HMGB1, SLC2A13, KIRREL2, WNT6, PLBD2, MIR19B2, STYXL2,
HNF4A, GPALPP1, CCT8L2, SH3GL1, AOAH, OTOL1, MAML3, CPEB4, OR4C16, ASTN1, INS, EDC3, MIR8088, OGFR, CASP14, OR8B3, TBATA, LINC01387, ANO4, BNIPL, SELENBP1, P2RY12, C1orf198, MIR320D2, ZSWIM5,
MIR132, FAM20B, MIR4317, TMEM174, SPTLC3, URB2, GPSM3, VSIG2, C3orf22, ATOSA, MTFMT, SOX4, NME2, MTMR9, GAL3ST2, RRAGC, MIGA2, SHPRH, XPNPEP1, SAA1, AS3MT, CCNB1, POLK, SYN2, RGS10,
MIR138-1, ABCD3, ZNF585B, OR5K4, NDUFAF7, TMEM191C, HNRNPH2, ACOT8, RGS13, ST6GALNAC4, MIR425, ABCA13, QTMAN, SMIM15, GMCL1, POMC, HEXB, TXNRD2, CFB, RNASEL, STK36, CYP11B2, FBXO47, ATXN1L, DNAJC28,
TMEM31, ANKRD20A1, RNASE8, RGS8, WDSUB1, RGS4, FAM149A, HOXA6, NALF1, PHKG2, LIAT1, RAPSN, BLOC1S5, FBXO3, BLNK, IZUMO4, CIAO2A, KCTD5, MIR3147, CDC27, FAM131C, SLCO1B1, HSH2D, KIF17, TFCP2,
GAB2, TMEM207, SLC32A1, C10orf53, GCAT, CREB3, PHF2, CELSR2, PLA1A, TUBA4A, KCNA3, TBC1D1, ZFPL1, VSTM5, MSMO1, MIR3713, OTUD1, LUZP2, LRIT2, MICU3, ANGPTL2, MEF2B, ABCD2, NUP37, NOA1,
ADCY4, FRMD5, MIR6814, WDR89, MIR6883, MDM4, LRRC28, WNT2B, METAP1D, TWF1, FAM193A, RNF148, ZNF684, PDYN, ZXDA, UPF3A, RAB9A, MUS81, MIR4775, UCK2, ACAT2, RCAN2, TMEM161A, GPR75, ZBTB33,
ADPRM, OGA, TMEM213, ZBTB4, MIR6719, FAM43A, ANKS3, MIR4770, YIPF5, UBL7, TRAPPC3L, ZNF383, FBN2, KRT10, SERINC3, STPG1, MLF2, CMTM6, PLAC8, PRSS46P, TUB, GPR135, FUT4, EDA2R, KRTAP24-1,
SCLT1, SCN11A, ID3, SH3GL2, LOXL2, MIR4266, PDLIM2, TTPAL, NR1D2, SUPT6H, SCN3A, ICOSLG, MYL1, MIR488, DNAI3, NME9, LY6E, FAM89A, EFCAB9, MIR133B, FASLG, SHCBP1, KRTAP21-3, PIP4K2A, CCDC38,
TOMM34, B9D1, PLEKHG5, CEACAM8, C22orf46P, C3orf38, UHMK1, DELE1, RNF224, SETD4, FHIP1B, BIVM, DCAF5, TMEM260, SQOR, MIR6508, BTBD10, DCAKD, TNFAIP3, NEMP1, ARHGEF38, PKP2, ZNF510, FAM218A, NOXO1,
SLC25A40, IQSEC2, HNRNPA3, LINC02870, BRS3, ZSCAN10, ZC3H11D, SYCP3, OR51E2, SPIN4, DGKE, MIR5091, LRRC66, ELMOD3, SERPINA5, DUSP15, WDHD1, MYCN, TSPAN19, IGFBP2, MIR4636, KCNS1, TMED10, MIR3192, MIR10B,
VCX, DYNC2I2, EPHA10, ZFP30, THAP6, VAPA, ARHGAP12, OR2G2, SRRM4, RGPD3, DMTN, FAM111B, LRP8, OVOL1, IRS4, NAT1, SKIDA1, SPOCK2, GNAS, GPAT3, DNAJC9, MT1X, CABS1, ZFAT, CDCA7L,
TIAM1, SNX1, GOLGA7, C6orf163, SSNA1, RYR3, DNAJA2, PGR, TRPV1, NRK, ERAP2, CSPP1, DFFA, LPP, POU5F1, GPR50, RPS6KA5, GSTM4, TMEM225B, MIR3668, C19orf67, MIR4535, ZNF214, HOXA1, FBXW12,
MIR4478, OR1E1, LRRK1, IL6, ZNF37A, PODN, DYRK4, CYP2U1, SLC30A9, RAB39B, ZNRF2, PNRC1, HGF, TRMT44, CCDC83, BPIFB3, SIRAL1, SLC38A8, POLL, PTPRD, DNPEP, SPANXN3, GIMD1, CCDC28B, MIR8083,
SAR1A, PSPN, ZCCHC3, GP6, CROCC, ADAMTS13, AOX1, MIR3978, MIR7158, MIR548T, PPP1R3E, ASB4, SERPINB9, ST3GAL6, SPATA17, PPP1R16A, MIR924, MIR548AJ1, DDX39A, PIK3C2A, SP8, BEX3, SAXO1, ASMT_X, MIR670,
PRR5, MIR6731, PTER, MLXIP, CALR, MIR548O, RAC1, MIR4313, PLA2G4A, MCTS1, MIR4683, SLC23A1, MIR206, SDR16C5, PLXND1, ARRDC1-AS1, C19orf84, CD86, SIDT2, EPHB3, H4C5, LIPG, ELK1, DZIP1L, PLD1,
MIR5583-1, DNAJC5B, CCDC80, MIR513A1, TDRD1, OR8K3, PAX6, COL7A1, BBX, GGA2, ESRRG, ADH7, TRIP11, ABRA, TFPT, PSMB8, ASCC1, APOE, C10orf55, AHRR, MRPL1, DDX31, PTGES3L, SPANXN4, LNPEP,
SEC14L4, OTOP3, EMP2, COX6A2, SON, LCE3C, MEP1A, TULP4, PTGR1, PLIN3, POMT1, CKAP2L, BFAR, IGSF11, SYCE2, PPIAL4F, NOXRED1, MIR3133, CLCN4, PHOX2A, SP3, MIR569, SESN1, ILDR2, MTSS1,
DESI2, TLR1, MIR4428, CCDC3, MACIR, FAM120B, MSL3, TOR1AIP2, PLEKHA3, GALNT6, MIR4798, APPBP2, TECRL, ASPH, ERCC6L2, KDM4E, TMEM161B, GPR87, SGPP1, OR6C74, ARMC9, SLC35E4, MIR6853, UQCRQ, RDH10,
CASP5, DBNDD2, RPL15, ANKAR, MIR6777, CFHR1, MIR621, MIR6746, FARP1, SMIM20, MOB1A, TSPAN13, NUMBL, THBS4, SCML4, GPR137, ANKRD30A, DNAJC18, TMEM184B, RNF39, MIR548F1, NTRK3, SCO1, MIR3177, ADAMTS5,
VCX2, KCNJ8, C22orf31, UGT3A1, IGSF9, MIR6803, EXTL3, SYT16, NDUFS4, GPRASP2, OR51B5, KLK13, UBQLN1, XPR1, SPDYE5, EFCAB7, TMEM116, ZNF799, SPTB, SMPDL3B, NAPSA, OR13C4, NDRG1, MIR3198-2, IGF2,
PCDHB1, SLC43A2, TMEM181, PXDNL, RTL8C, AGBL5, PTPN22, MIR324, HES1, SLC17A8, CDR2L, TSPYL4, EPHA5, MFSD8, SLC17A9, CDRT15, GNB5, PRKAA2, MIR4675, TAF4B, MIR6841, DCAF17, HARS2, KLRF2, TRIB2,
CPAP, IGFL1, DCAF15, NKX2-3, GOLGA8A, PFKFB4, STK38L, FASTKD1, NNT, FLI1, ZNF705A, UBLCP1, LRRC36, LYN, RMI2, MIR593, CTSC, PRKAR2B, TCEAL4, ODC1, RNF5, THEMIS, JOSD1, NUGGC, CMIP,
SLC31A2, PCLO, MBP, DCAF4L2, DNAL4, PSKH1, MIR3657, BCL2, WDTC1, LRRC55, HGH1, MYT1L, NUTM1, ACAD11, ZNF84, ZNF347, NUP188, ASPM, PIWIL4, P2RY10, CPE, TBC1D22B, MIR4781, TXNRD3, AP1M2,
DOCK11, MC4R, MIR487A, CCNL2, SLC7A3, SLC51A, NYAP2, OSBPL11, MAN2A1, RBM24, L3HYPDH, MYO1C, SPMIP10, ADPRS, POM121L2, EYA4, EPCAM, PLXNB2, OR11H2, SRD5A2, GATD3, BIN3, PRKG1, COL4A5, HSPB8,
OR8A1, SLC22A4, THTPA, ADAMTS19, CES2, DCAF4, ZNF281, STX16, MIR4724, SPACA4, UBQLN3, VSIG8, VDAC2, MIR491, SEMA5B, GALP, ACAN, 100616217, OLFM2, RASA4B, MIR4779, SHISA7, NCK1, NUDT16L1, MAGEF1,
FBXL3, ACP7, ALMS1, SPMIP5, BABAM1, FAM120A2P, RPL7, ATPAF1, STX1B, ATP9B, MIR4797, RUNDC3B, TEX12, PTMS, MIR29C, CEACAM19, UNCX, CCHCR1, DRC2, H2BC17, HAGHL, MTERF2, LYLDT1, CAND2, ADAM17,
ENO3, DYNC2H1, TBK1, ST7L, CCL15, MPHOSPH10, KLRG2, C8orf34, RIN3, SMCO1, VAMP1, EXOC3L4, CASP12, GDAP1, COPS7B, MIR143, GABRA2, TRNP1, CD74, KLHL4, WASHC5, BIRC3, MIR1912, FZD5, TINF2,
LRRC74A, SCGB1D4, ARHGAP44, GMPR2, SLC2A2, FNDC3B, F11, LRRTM2, TMPRSS7, RAB5C, CNTLN, GALNT18, AQP1, GADD45G, ARHGEF6, KIF26B, RAB9B, ABCA3, MIR6082, TMEM221, CORO1B, TM9SF3, SLC22A15, DLGAP3, MIR6745,
CYP17A1, ACHE, SLFNL1, SPDYC, SLC35A4, BAG1, TOX3, LPCAT4, TAS2R43, MISO1, UTS2, GGTLC2, HNRNPCL2, ERRFI1, LECT2, OR10A7, EIF5AL1, POLM, HAUS6, PPIB, LRBA, RAI2, GRB2, RALA, GRAPL,
PIM2, GRAMD2A, ZNG1A, RNF175, DHX32, SOHLH1, NHSL2, ZFP3, CDH4, MPO, UNC50, ATG14, DEFB4B, USP51, HPCA, AQP2, PANK1, CARF, NCF2, IFNA2, WASF3, MIR493, CRYBB2, FAM43B, ATAD3B,
GFOD2, TMPRSS13, PLEKHF1, CXCL10, PCGF2, MAPK6, LRRC14, MEX3D, KYAT1, MIR376A1, ARMCX5-GPRASP2, TATDN1, BGLAP, FOXRED2, ZNF740, FAT4, IP6K3, RSPH10B2, ECT2, KCNMB2, KCNC3, RD3, OR6C1, ELF4, KLF10,
COL23A1, CP, MIR5688, VCPIP1, PRKCZ, AP5S1, ATF6B, ENTPD4, OR4Q3, MS4A2, MIR1205, LRIG2, TLE1, DHRS4, CNOT6, HELB, EDIL3, SLC9A9, S100B, CFAP92, TRIM46, LRMDA, CCAR2, MMUT, SLC6A19,
MIR4640, FBN1, FBXW11, MIR4276, SALL2, LGSN, MORF4L2, CRIP2, CFI, COL4A4, MIR548AE1, MIR5690, CNDP2, NAAA, MEAK7, MTMR2, UNC79, POMGNT1, TONSL, MOCOS, AKIP1, LY6S-AS1, OAS2, HYLS1, PIK3CD,
MIR4708, OR8B12, TRPC1, ARHGAP10, TRPC6, SLC5A2, TSGA10IP, CEP55, ADAM2, OPA3, C11orf58, SYNGAP1, ZDHHC8, PHTF1, SIRPB2, MIR155, ZNF365, SELE, MIR933, KANK4, CABP1, CADPS2, LEFTY1, RNF11, CNOT4,
MIR8068, FNBP1L, C9orf85, MIR448, ACSL4, ZNF420, PAX8, KLK12, CCNB2, MED1, SRSF4, GOLM2, OR5P2, OR2T34, MIR548AS, MIR6835, PLPP7, POFUT1, CFAP299, SLC25A20, CST9L, OR2D2, C11orf40, MLLT3, BOK,
MIR8057, RASSF6, DHRS4L2, ZNF280A, ADH5, CTNNAL1, ERICH3, CAMK2D, WNT1, UBE2A, OR13C9, PGK2, MIR198, MAZ, SLC41A1, ZKSCAN2, ACCS, NHLRC3, THAP10, OR5M3, C1QTNF4, ZNF747, MIR577, MIR4314, CYB5R1,
MIRLET7A2, COL14A1, IFNA4, ETS2, GOSR1, NHS, NEXN, PLOD3, IDUA, AP1G1, ALOX5AP, EPOR, DUOX1, STK17B, SIRT3, SLC9A3, PHIP, RUFY2, MIR5680, ATRX, FAAP100, NDRG3, DOCK8-AS1, KCTD16, C1S,
TMEM168, ZNF791, MIR6078, MEGF6, ZNF526, KCNJ11, CTDSPL, TTC3, SYCP2L, TNNT1, PELI1, MIR129-1, ZDHHC6, SEL1L2, FLVCR1, MIR136, TSHZ2, CELA2A, SAMD5, SHROOM3, CHCHD5, ZNF398, OR14I1, TMCC1, TFF3,
SMOC2, SSX7, LRRC8C, SLC23A3, ZNF488, N4BP2L1, NHLH1, ZNF91, STAU2, KCTD17, MCOLN2, INSL4, 102465752, MIR652, INSM1, ANKHD1-EIF4EBP3, HPD, SLC24A5, SLC39A9, TMPRSS11B, YOD1, HRH2, MIR1302-5, PSAT1, MPZL3,
C3orf80, SLC5A9, RUMY1, MIR3196, LINC01588, MIR938, TAFA4, AAR2, ARAP3, TAS2R38, KRTAP9-3, SLC25A15, PCBD2, MIR3936, ERP44, TOX2, CEP89, GABBR2, SACS, PHACTR2, CELF3, KRT79, ARHGAP35, RCHY1, CDYL,
EMC6, BTC, ACER2, MIR4524B, MIR4481, DCN, SLC52A3, CDADC1, PLCE1, ATAD3C, TMEM170B, TBC1D32, PACS1, NHLRC1, ERVFRD-1, CLDN10, TENT4A, MTNR1A, NELL1, PHC1, ACSBG1, GRWD1, ANKRD66, FANCL, TMEM183A,
OR4F5, FEN1, TSPAN12, MIR4748, SERPINB10, CIMAP3, ZDHHC19, FDX1, LPAR2, TAT, OBP2A, PICALM, MTAP, OR5H15, DCAF8L2, GJB1, CDK5RAP3, PRKAR2A, ARL10, DNAJB4, RNASET2, ARHGAP40, BARHL1, S100A6, TRIM49,
OR51L1, CAPN1, BST2, MZB1, MIR3139, SLC12A3, MIR4673, KRT6A, SERPING1, DYNLT4, ENTR1, MIR8078, MCUR1, ELMOD1, DPP3, ADCYAP1R1, RNF24, P2RY14, CCDC136, FBXO17, HS3ST3B1, SYN3, MYO15A, CATSPERE, NFASC,
ZFAND6, PTRH1, DNAJC21, NAA80, MIR555, TMEM267, TNN, DNAJC22, MED12L, MIR584, ARHGEF19, HEBP1, ACYP1, STIP1, FGF13, FNIP1, ANAPC16, DGCR6, HOXC5, LILRB5, FUT9, EPB41L2, MSL1, PCMT1, MCUB,
SERPINA6, MIR302C, ZNF891, NMU, ICAM4, IRF4, MAMDC2, IK, MAPDA, SLC2A3, ANGPT2, MIR3162, INTS14, OR52R1, ST20, MIR4689, MIR4768, OXTR, HSPB1, FBXW4, SYT17, MS4A4A, MIR4487, NUP35, DUSP11,
B4GALNT1, GNPTG, MIR558, MMADHC, JMJD4, CSRP3, CYP2E1, FBXL12, ANKRD29, MIR4528, TMEM51, CTRC, CABLES2, ATP5MC2, ANXA3, ING2, SEC14L2, TBC1D7, AZGP1, MIR4767, CAV1, MGST1, MIR9-1, HECTD3, GSE1,
MSH4, MCIDAS, SLC25A33, OR6Q1, MIR1827, MIR6829, PAPSS2, CHST14, FKBP5, GPX3, XPC, SNX30, EEIG2, FUNDC1, GFRA2, REV1, FIGN, MARK2, MIR3916, KCNIP1, SLC25A37, GNAZ, NEDD8-MDP1, USP40, MAGEB10,
ALDH4A1, SAXO2, PLIN1, LRRC39, TRAM1L1, KLHL8, TP53TG3B, GDPD2, CCNG2, MIR1-2, MIR154, SMG1, MIR4654, APOA4, KRTAP6-3, CD274, SPARCL1, LRIT3, MIR548N, CIMAP1B, MAX, OR5W2, MIR1238, AK4, ST3GAL4,
VNN1, AGTRAP, OR10J3, ZFP91, TMEM254, RNF138, RIPK2, DEFB112, ITIH3, PTH, COA8, MBD3L2, JUND, MIR548A3, CA2, ZNF395, SLC67A1-AS, HLA-DRB1, PGLYRP3, TRMT1L, CST11, SULF1, TNFRSF11B, ZNF671, NLRP2,
HS3ST6, TMPRSS15, DHRS12, TRIM72, OR10H2, TGDS, HOOK1, C1orf56, IL31, FKBP1A, MYBPC3, B3GALNT1, CATSPERG, NFKBID, CGN, RAP1B, GMNN, IL19, OR10C1, SIKE1, SSTR4, POTEC, PLEKHA7, GAMT, MBD2,
ARLN, PLEKHG6, EFNA4, RBM10, GALNT11, MFAP3, HIBADH, PALM2AKAP2, MIR1295A, MELK, TCF23, LDHAL6B, AGRN, UPRT, GEMIN6, MIR548Q, NUP107, H4C9, MIR5585, ZNF846, MIR6786, MIR596, MCOLN3, RPS27, SPAST,
PDZK1, SAMD10, MFSD11, F8A3, SLC16A6, OR10A4, H2BC5, INO80E, MYH6, NOAZFP, RMDN2, CDCA4, RBM3, ZNF320, GLRA2, GBP1, MIR3161, MIR7705, GM2A, RPS5, RUNX3, TEX13B, SPPL2A, TRAF4, CA5A,
GIP, IFFO2, ARHGEF5, HLTF, NUDT11, ORMDL2, OR4C12, RBFOX2, ARHGAP8, SMIM7, TRPM8, PREPL, ARL13B, CCDC181, DGKA, MAB21L1, NSD2, WDR53, CHODL, SLITRK4, OR8U1, ZNF396, CYRIB, TMEM178B, RDH11,
COMMD4, RBM18, MIR4676, PLEKHH3, HP1BP3, SLC22A20P, ZNF623, ZDHHC4, MRPL44, KERA, ZCCHC14, FCRL5, RPL37A, SCN10A, CDC42, SLC6A4, ADAM33, FBXO9, ATF7, PNPLA1, CSN1S1, FAM156B, MINDY3, MORC4, UPP1,
RBM26, ABCC10, MIR3944, FRRS1, MIR7153, WNT3, MIR1184-1, KLK15, ZKSCAN5, CBR3, ZNF268, FABP4, GALNT1, DUX4L8, PROX2, GCNT1, MARF1, PRRG2, PPP3R2, IFNA14, NGF, MIR4527, EMC8, VWA3B, EI24,
OR52E4, KRTAP9-1, RPL5, HTRA3, MIR6802, SPATA31A5, SNX2, CD96, TSPAN9, PTGFR, ZNF475, NEK1, COX18, AMPD2, MIR548F3, KLHL7, DUSP5, ADNP2, NLRP10, UBL4B, CACNA1D, PCYOX1, UNK, KLHL2, CSMD3,
OTOP1, AMIGO1, ATP6V0D1, NAGA, HEPH, ZBTB16, MMD2, CXCL2, DDX23, MIR3672, HORMAD2, CLMN, LINS1, FNBP1, GLI1, NR1I2, KRTAP22-2, MYOCD, MIR208B, PRMT2, WFDC3, SAMD11, MYO5B, MIR373, POTEB2,
KRTAP10-2, NFAM1, PGBD2, OXSR1, GTF2IRD2, CD163L1, UGT2B15, ZNF404, CTSE, ABRAXAS2, RNF26, TNFAIP8, TM4SF1, CYTH4, CFAP43, CAMK4, CHCHD7, GALNT12, ORM2, FOCAD, KATNIP, ATP11C, MIR586, ARHGEF33, MIR1908,
DAPK1, MTO1, LANCL3, ULBP2, MAN1C1, AMACR, CLGN, H1-1, ATP5MK, PTP4A2, IFNA1, REL, MRPS27, WNT4, SYBU, HSPB3, APH1A, MIR181B2, CCDC66, OR1L8, TEX35, SERPINA3, NRIP3, DNAJB11, GRIK1,
TEX264, MIR3660, PBXIP1, TMEM9, SPINK2, GDE1, ETAA1, HOXD10, MYBPHL, LRFN1, GNPAT, ZNF812P, LINC03048, DNM1, HTR3B, NFATC1, CCDC169-SOHLH2, PRKD2, AMDHD1, ARV1, RPL35A, LDHD, IYD, ZSCAN31, LCOR,
SLC66A1, ZSCAN5B, HLA-E, OR1L1, SHISAL2B, TPMT, CRABP2, CHD2, RUFY1, PRKRIP1, ELFN2, ATAT1, RBM11, NEK2, NFATC3, KCNJ13, EXO5, TAFA5, SLA, NOMO3, CXCL5, DHX34, SLC13A2, TEC, ADAD1,
TENT5B, METTL13, GPR119, SYF2, PPT2, SLC9D1, POLE, DDX53, TBX15, CCDC54, RNF25, KCNA10, KRTAP12-2, ADRA2B, IVNS1ABP, CIMIP1, ATM, TRADD, SIX4, GRHL1, NDUFAF1, MIR100, PID1, PLAAT5, WBP1,
TBXT, CATSPERD, RAB3IL1, MAGEA1, RUMY2, KHDC1L, HMSD, NANP, IGSF6, CRAT, DAW1, DIRC1, HTR3C, CACNG7, RASSF9, MIR6874, CDHR1, ZFP92, MIR7977, SRCIN1, FLJ45513, ENDOD1, TPST2, MIR2117, GIPC2,
BCL9, RELT, ARID4A, ANKRD61, RSPO3, CENPS-CORT, TFF1, TRMT9B, MYG1, TMEM200A, ACAA1, SLC22A1, PGBD3, MIR3938, MIR648, E2F3, GTF2A1L, MIR4283-1, MIR4787, CHRNE, MESP1, KCNB1, CD1A, GTPBP1, CYP2B6,
ADAM19, FCER1G, IGLL1, CCDC28A, IL1RAP, PARD3, PCTP, SYN1, WDR90, KAT2B, IRAK3, NPHP3, TMEM131, LYG1, PTPRQ, PSMB10, MIR6780A, GJD2, KRT71, OR1N1, COL20A1, MIR7161, TSPAN14, L1TD1, CAV3,
KLC2, SFT2D2, MIR4773-1, CALCB, TRMT112, MIR1252, NUDT15, GBA1, DNAJA4, KCNJ14, ARHGAP26, PTGIR, PTGDR2, CBLL1, TMEM109, PSG4, MYDGF, PELI2, AKT1, MIR1255A, COLGALT2, CD53, EGF, ITGA6, MIR3613,
CEBPE, JUNB, ADAMTS2, SNX15, KCNC2, FOXI1, CA1, RPS6KA2, PREX2, CMYA5, DENND11, UPK3B, AGAP4, SETDB2, HFE, SPZ1, MIR548O2, ACKR4, SPAG17, POLDIP3, PTPRH, PIAS2, NUDT18, TCERG1, COX7A1,
P2RX3, KIF1B, TMEM186, GABRG1, CORT, LYRM2, F13A1, MIR19A, CRY2, CCDC144A, CRELD1, ZNF566, RGS16, PEX3, ARL3, TPBGL, STAB2, MEA1, KCNJ2, BTD, GPR156, FUCA2, B3GNT3, KLK2, TMEM248,
ADGRE5, ZNF318, ANKRD26, GFM2, FMNL2, ZG16, OR8U8, GRK5, MIR6085, LAT, CSMD2, TMT1A, ACAP1, MIR548H3, LGR6, BTN3A1, SPO11, MIR376B, LATS1, ZC3H15, MPHOSPH8, ATF7IP, CFAP97D1, ENOSF1, ARHGAP5,
RPS7, AKAP12, PEX7, CNOT10, CATSPER3, ETNK1, MIR548V, SHOC2, SERPINB12, RAG2, TLNRD1, OR8H3, MANSC1, SRGAP2D, PRKAR1B, CSNK1G1, AGER, FRZB, NIBAN1, MIR6076, ZNF668, ATP10B, CLDN20, PLA2G12A, GNAI2,
CAVIN1, MIR561, ELMO1, DENND6A, PTH1R, PWP2, CARD19, TMEM108, MIR6773, LYZ, MIR650, DYNC2LI1, MLLT6, TRIOBP, STK32C, PCM1, MRPL14, RNASE10, LILRA2, ATP6V1C1, SLCO3A1, PSMB9, UNC80, GIT2, OGT,
ZEB1, ZNF195, GPC6, MVK, CEP131, TMEM220, SH3TC2, ERVW-1, MIR9-2, MIR620, FGFBP1, RBM38, TFAP2C, CCL27, KLRF1, P3H4, USP29, CLEC4F, SULT1A4, LPGAT1, PLCD3, ZKSCAN4, SPN, P4HA3, PAQR7,
PTGDR, HOXC12, SNRPE, CALM3, PRMT5, OR2B11, GOLGA6A, MIR3945, FITM2, ANXA5, ZNF506, SECISBP2L, DLG3, MOAP1, CLPX, SLCO1B3, PLS1, POLI, H3C6, ZNF154, ZNF582, RAD17, C12orf57, PDX1, TCEANC,
GRPEL2, MIR23B, ACSS3, MIR6827, NECAB1, MYEOV, IRAK1, SEL1L, GNRH1, PRDM6, CRX, MIR3134, AKAP19, ALKBH4, TREML1, WIPI2, APOBEC3B, CCKAR, MGAT4D, TXLNA, PIP5K1B, MIR6855, DRD5, BRAF, EHMT2,
MIR3117, VIPR2, NAP1L5, ZNF768, ARPC5, SMPD1, KRT85, IQCK, FEZ1, MIR193B, ERICH6, MIR3655, AGA, FIGLA, SLC1A7, ZNF32, PRKCG, MXD4, KCNU1, CYP7A1, MIR4447, INSL6, ACER3, SAMD13, TMEM229B,
ZMPSTE24, SPTBN2, IL22RA2, CCDC33, TLR9, CAMKK1, ROR2, PXDC1, GLT8D1, MYOM1, MIR1243, ULBP1, KDM1B, MIR361, NACAD, TMCC2, ZNF813, CCDC32, ZNF276, MIR3146, MIR6088, SLC36A4, MIR5571, PNCK, PASK,
CKAP4, HOXB9, HTN3, SMYD4, IARS1, MIR576, HERPUD2, GRK2, OR3A2, LRRC41, NPAS4, TRIM64B, PIRT, HRH1, CYSLTR1, ANXA10, NMI, GLIPR1L2, NEUROG2, MIR3118-3, H3C3, THBS2, KRTAP5-8, MS4A7, NAA16,
ZNF98, NRBP2, ZNF880, NTMT1, ZNF223, PSME4, PHYHIP, GOLGA6L4, NCEH1, CD93, MANEA, RCBTB2, ZSWIM1, BCAM, COL15A1, HLA-DPB1, ZNF165, FBN3, SEMA4C, ABHD16A, WASHC2A, BCL6, STARD4, EMCN, HTATIP2,
SETD9, PPIH, RFC1, MIR5681A, VN1R4, TRIM29, MIR363, C1orf210, ZACN, NUDT7, EBF1, SH3BP1, FHL5, SLC37A2, CCDC183, MIR601, COX7A2L, RABGAP1L, C1orf87, FAM177A1, PRSS54, COPZ1, APC2, TSC2, PCDHB6,
RNF145, HSD17B2, MIR3975, PLXNC1, LRRFIP1, PTCRA, BCLAF3, MIR4471, SRSF5, CCDC172, CLOCK, PLAAT2, KCNA2, SLC44A2, MIR6810, HCRTR2, LAMTOR1, TNFRSF10C, RPEL1, COL19A1, CORO7, PCDH11Y, TSPYL5, PLA2G4E, CNOT2,
MIR449C, MIR7156, ZMIZ1, KRTAP10-4, CLEC6A, GABRR2, RPS6KC1, KRT2, TTPA, SYP, ZNF610, ZP2, FCHO2, NPIPB5, MIR4509-1, ADAMTS15, NR2C1, ZNF587, FGF1, TOPORS, MIR4320, MIR5581, TMEM167B, CCDC146, METTL9,
SLC35H1, MIR3125, TRIM56, HOXD3, EPHA7, MAGEL2, SUCO, MIR4738, MPPE1, TGFB1I1, GSDMB, TNXB, MIR3670-1, IL2, MIR3188, ST3GAL5, FLAD1, SPACA1, HBQ1, AKAP14, ART4, SMARCD3, FIBP, SUB1, TLR10,
USP17L15, EPPIN-WFDC6, NHSL1, SPRR2B, MIR8085, KCTD9, ZNF615, MIR1248, DLGAP1, MIR4257, KLHL17, SYCN, AKAP9, BSDC1, PKD2L1, LRRC8A, LRRN1, TRPC4AP, ACOX1, ZNF766, WDR35, LYZL2, MIR1910, SPRY1, CFAP69,
MIR3202-1, MIR378B, GBX1, RPL32, YWHAG, S100A12, OR4A5, SLC43A3, TRIM24, OR5C1, CBX3, NFIA, OR8D4, SUGP1, XKR9, KAT14, STIMATE, PCDHGC4, IER5L, SPART, MOG, GPRASP1, C5orf46, B4GALT3, TINAG,
ISL2, TSPAN3, STYX, STX19, ANKRD39, MATCAP1, RPS6KA3, PTPN21, ACTRT3, DESI1, SPATA22, PTGR3, GOLGA6B, TBKBP1, RBM47, HSPA5, AKAP8L, PTBP2, MRS2, HOXB4, RMC1, AFF4, COMMD1, SLC4A1, AUTS2,
ATP8A2, STOML3, 100302273, PGM1, MIR6734, MIR6859-1, MIR3120, MIR6807, PRDM12, WFDC6, TBX22, MIR8063, ERC1, TAC3, CEP41, AVP, GIGYF2, TLE3, FAM3C, MIR548AJ2, PLXNB1, MIR219A2, LMF2, MIR3671, PTH2R,
HERC4, RRAD, YWHAQ, MIR1256, MIRLET7A3, DTX3L, SEMA6A, IGFBPL1, ETV7, GJB3, CDC5L, MCM10, CD200R1, PCDHA13, CAMKV, NUDCD2, MIR4494, CNOT12, GLYCTK, FICD, GPR61, IFT140, GBP3, STK26, TBC1D10A,
ANKS1A, PANK2, MIR4652, DZIP1, RBM5, CPEB3, TSSK3, OLFM3, ARG2, PLEKHH2, DHRS7, KHK, MIR4745, SYT1, TCF7L1, OR2AK2, H4C1, MUSTN1, ZNF267, AKAP4, RAB32, GAP43, ATP10D, PPIAL4E, H1-8,
HEG1, TAS2R39, MAFF, CPM, ZNF296, SLC27A6, ZNF574, MIR3973, PSORS1C2, CNGB1, MIR320B2, ZNF180, TNFRSF1B, FBP2, SNX3, C1orf174, NTN3, MIR4472-2, CES3, C9orf153, NUCKS1, MTNAP1, MIR6768, ACBD3, MIR4466,
ZNF816, ERO1A, ATP2B3, TSNAXIP1, JAM3, MIER1, SLC16A13, C11orf68, PROP1, SERTAD4, DHX40, BCL2L13, SLC7A11, SCD, KBTBD8, SLC16A8, GPRC5B, PIGO, LINC02911, MIR1539, SLC9A8, ANKFN1, ASPRV1, CETN2, ITIH4,
H2AC12, IFNGR2, LIN7B, TMEM63C, OR2T8, MFSD2B, MIR4694, ADAM30, MIR935, HERPUD1, NMNAT2, POU6F2, CLDN1, SETD7, PRAG1, DDIT4, REC114, BTAF1, MTURN, ZPLD1, INSL3, INTU, HS6ST1, PDS5B, INSYN2B,
RASGRP2, TMEM39A, DYTN, RAB3B, MIR657, UACA, AKT2, SELENOM, CIPC, SNX22, MIR663A, SSMEM1, KIAA1755, FXYD6-FXYD2, CDK16, COX7B2, EVX2, CD9, IFNAR2, GON7, PLAAT1, SNRPD3, GSK3B, LEPROT, TMEM37,
CRHR2, LRP5L, ARL8A, LRRTM3, LCA5, TERF2IP, NBPF6, SOX2, KRTAP23-1, KRABD1, MIR4477A, EXD2, GPR155, TRIM62, PRPS1, FCHSD2, TBX1, MIR548AO, RSBN1L, TNK2, KIF21B, SPRTN, MIR6823, SPATA33, RELA,
RNASE12, KCTD8, RIPPLY3, METTL23, SLC35B2, STAU1, CENPV, TRIM2, OSBPL3, IL27, KRABD2, AARS1, GIMAP1-GIMAP5, FHOD3, B3GNT4, APOBEC3G, BCAN, RPS6KB1, SYVN1, VASN, ALG1L1P, KIRREL1, ZNF300, GOLGA8B, PLEKHG2,
FAM168B, CT45A3, MLX, POM121L12, FASN, TNNI3K, LAP3, HOXD13, ANGEL1, EYA3, RAB18, GPBP1, CHEK2, TMEM163, TBCCD1, PRDM13, GABBR1, RBP4, C1QTNF6, NTN5, TMEM52, CIMAP1C, PDLIM5, OSBPL6, NWD1,
PRSS8, ADRB3, PBLD, HDDC2, ZNF658, IP6K2, UGP2, MAN2C1, RAP1GAP, TNS1, BTN1A1, ZDHHC20, HNMT, NT5E, OLFM4, TMEM150B, HBG2, CPT1C, KIF13B, DNAJC30, MIR628, C2CD3, ZXDB, TMEM71, CBFB,
GOLGA1, AIDA, UBA52, FGF6, RBM42, C11orf71, CLYBL, DNAH2, SERPINF1, FOXL3-OT1, OR6B2, RHEBL1, MORC1, TFAP2A, RNF208, KIF3C, KRTAP21-1, CLCN6, MIR5010, BORA, KRTAP6-2, INS-IGF2, MIR4693, AJAP1, ZNF362,
MIR6839, MIR95, ZIC2, ZNF814, SPATA32, LYRM1, ZNF385B, MIR590, AMTN, FSTL1, DPH7, COL28A1, NBPF11, TCHHL1, MPC2, FAM89B, GAPT, OR4S2, TPRKB, RPGRIP1L, ERCC6L, FFAR1, GGH, ALDH16A1, UBE2J1,
ACTR10, LRRC57, CNEP1R1, TWSG1, RIOX1, EN2, MTX1, MAGI1, CDK1, IFNA21, MIR129-2, PHKG1, SERINC5, HNF1A, USP33, CFAP300, PROX1, VPS13B, RFTN1, RHOQ, ZBTB20, CYP11A1, PLEKHO1, STPG3, CARD11,
CCDC185, RPS4Y1, PEX6, ENTPD6, PCP4, GK, ACAD9, OLAH, MBTD1, MOSPD2, RGL2, ZNF511, GCNA, RSPH4A, BAIAP2, SBK3, SH2B2, SHF, KLK3, PRPF3, SOX6, RPS26, TAB1, PARVA, ZNF540,
OR5K1, SCYL1, NXPE3, BBOX1, DNAJB1, UGT2B4, PRR3, STIMATE-MUSTN1, 100616458, NTHL1, FECH, ALDOB, KCNN2, TEX36, HHIP, SPPL3, PPHLN1, SLC6A14, ARHGAP29, ASAP2, MEIOB, ABI3BP, HEPHL1, XKR7, ZNF436,
MIR6794, SAP30BP, NRAS, STK11IP, CASQ2, VIPAS39, CHRNA3, NEK5, TRPM1, SLC16A7, MIR6739, FOXD1, CILP2, GAST, TMEM230, NOG, MIR191, ILDR1, GFUS, MIR548AM, PNPO, MIR7851, PCDHGA9, SLC12A9, OPN5,
NR2F2, SUSD1, NEIL3, DEDD, RALGAPA1, PCDHB3, AHR, SPRR4, HAPLN2, GBP4, USP47, GBX2, OR13J1, TMCO1, OR8S1, TPD52L2, SORT1, PGBD4, OR6C76, VPS13A, LDAH, ZYG11A, MIR2115, RNF121, MPV17L2,
TBXA2R, TIGAR, HSPA6, PTPRCAP, TRIM43B, MIR3193, NKAPD1, TMEM53, MIEF1, RTN2, ZFHX4, OGG1, ZMYM5, MRPL54, RBP2, CLTCL1, BDKRB2, SEBOX, KCTD19, MATN4, ATP1B3, MIR106A, MIR1268B, IFIT5, BCL11B,
PRORP, TGFBR3L, MCL1, DOCK1, IVD, ARL14, hsa-mir-3673, AP2M1, SLC47A2, MIR3118-2, RCE1, CD2, PPP2R5B, CDK19, NUDT17, CACNA1S, AP2S1, AAMP, 102464835, NHERF2, LY9, CCL2, BBS2, ZFP37, KCTD6,
ZNF721, RP2, RBAK-RBAKDN, MIR548AB, CCDC88C, COMMD10, CATSPERB, BGN, NENF, GRIK4, PCDHGB7, NEK7, ZP4, ROS1, SLC5A7, ARFGEF1, HAO1, AGFG1, SCIMP, COX6B1, SMIM29, NIBAN2, CA11, SLC6A20, MIR548J,
PDE6B, MOB2, RASA3, PTTG1IP, RMDN3, CFAP47, EIF4E3, SLC13A4, CAPN5, NXNL1, TUBA3E, CASP9, OR5H6, DDHD2, WLS, FGF23, CISD2, ZFYVE26, VWA1, MIR4791, ZNF816-ZNF321P, ZNF552, SLC35G1, ZNF561, C22orf39,
RCOR2, TRAPPC14, SPEG, NPRL2, LMLN, SLC22A2, MIR5692A1, RILP, G6PC2, PCDHA4, MPZL1, MAGEC3, NRGN, NAALAD2, HP, KIF9, CWC22, MIR3611, FZD7, MANEAL, FBXO43, IFIT2, DCDC2B, PTEN, MIR513A2,
FOXG1, POM121C, DEFA5, RPL21, IFI16, CAMKMT, HID1, PAGE4, SDHAF1, LIN28B, SPACA9, FCGR3A, ATF4, GALNT2, EPHA2, LGALS3BP, CWF19L2, EHD3, MKNK2, MIR5692C1, LITAF, FAAP20, TSPYL6, CC2D2B, HOXC13,
MIR20A, USP17L10, ITGB1, YWHAE, AMPD1, PTPN4, CASQ1, RUNX1T1, PKD1, PTPN14, MITD1, TSPAN18, YIPF3, H2AB3, NUB1, GXYLT2, ARHGAP21, ZFP36L1, FAM110A, TCP1, MIR548AW, ATP8B3, TIMM21, DYNLT3, KCNRG,
PCDHGC3, AKIRIN1, FLNA, RPL41, NRP1, LATS2, DMAC1, RNF125, CWC27, TOP3B, MIR8086, SLITRK2, CSTL1, ZNF232, TGFBRAP1, RPS2, SCGB2A1, MYO9B, MAP4K4, C8orf44-SGK3, SPDYE4, KLK7, 100616145, TMEM179B, PLN,
LMNB2, MIR1299, FGL1, EOMES, AGAP6, TSPAN5, RIT1, MIR553, UBXN1, ZNF549, PLEKHA2, TP53, VPS26C, RBM4B, REG4, SFRP1, RAP2B, RPS10-NUDT3, TAS2R9, MIR548G, TSC1, MAGEA8, UTP4, MIR3135B, NOSTRIN,
MIR5689, RPL11, NKAIN1, CDC20, PEX13, WASHC2C, DGKI, GTSE1, MIR3929, LRRC1, VPS54, TBL1Y, LGALS3, FAXC, NAPG, FAM86B2, AGAP9, IFNA13, PDXK, 100302165, IFRD1, WASHC1, FRS2, FAM177B, NR2F6,
MIR4454, TBC1D3F, PLXNA1, NF2, SNRK, BPY2C, SFT2D3, AMOTL2, PDCD10, 693151, TAOK1, TG, CAB39, H2AB2, TEX46, FRYL, hsa-mir-3669
